Set: MGS311 C2c12 myoblast exogenous msx1 v control GSE27089
Species: Homo sapiens
Database: Enrichr library SysMyo Muscle Gene Sets
Study: GSE27089
Set type: genes differentially expressed in disease samples or models against controls
Resource: http://sys-myo.rhcloud.com/

Up-regulated or higher (276):
1110007C09RIK 4833420G17RIK ACTA1 ADGRG1 AHNAK ALDH2 AMPD3 ANGPTL2 ANK1 ANXA2 ANXA8 AQP1 ARHGEF5 ARL14EP ARL6IP1 ARL8B ARSA ASCC1 ATF1 ATXN10 AZIN1 B2M B3GNT2 BAG3 BCL2L1
BGN BHLHE40 BID BLNK BNIP3 BNIP3L BPNT2 C77080 CADM1 CARS1 CAT CAVIN3 CCDC50 CCL2 CCL7 CCN1 CCND1 CCNG1 CD24 CD9 CEBPB CHMP4B CKAP2 CLIC1 COL1A1
COL4A1 COL4A2 COL6A1 COL6A3 COPB1 CRYAB CSRP1 CSTB CTBP2 CXXC5 CYB5A CYB5R4 DAB2 DDIT3 DDX17 DHCR7 DLX3 DNAJB2 DUSP1 DYNC1I2 EBP EIF2B5 EIF3C EMP1 EMP3
EPHX1 EPN2 EPS8 ERMP1 ESYT1 ETNK1 FAM120A FAM162A FBLN2 FEN1 FERMT2 FEZ2 FGFR1 FOSL1 FRMD6 FTH1 GADD45B GADD45G GALNT10 GGCT GLTP GM15118 GNA13 GNB2 GOLIM4
GPC1 GRN GSN GT(ROSA)26SOR GTF2A2 H1-0 H2-D1 H2BC4 HDAC7 HIP1R HMGCS1 HOXC6 HSPB2 IFI202B IFITM3 IGFBP6 ILK INHBB IPO5 ITGA3 ITGAV ITGB5 KCNAB2 KCTD10 KDELR3
KIF4A KLF10 KMT2E KRT7 LAMB1 LASP1 LATS2 LGALS9 LIMS1 LITAF LMNA LRP1 LSM14A LTBP2 LY6E LY6S MAP4K3 MAP7D1 MBNL1 MCAM MCM2 MCM3 MCM4 MCM5 MFF
MFGE8 MIDN MKI67 MSH2 MYL12B NAA60 NCOR2 NDRG1 NELFCD NFATC1 NID2 NPC2 NPPB NQO1 NTAN1 NUB1 OGA OTUD7B P4HA1 P4HA2 P4HB PDCD6IP PDGFA PDGFRB PDLIM1
PEPD PERP PFKP PGF PGRMC1 PHLDB1 PKP1 PKP4 PLAUR PLEC PMP22 POLA1 PRDX4 PRDX6 PRKCA PRKCI PRNP PRRX2 PSMD8 PSPH PTGES3 RAB11FIP5 RAB31 RASA3 RASA4
RASSF1 RHOQ RHOU ROCK2 RPA1 RPS6KC1 S100A10 S100A3 S100A6 S1PR1 SAFB SAMHD1 SDC1 SDCBP SDHA SEC23A SEPTIN2 SEPTIN7 SERPINB9 SERPINE1 SERPINH1 SERTAD1 SIVA1 SKI SLC48A1
SLC66A3 SLC6A6 SLC7A5 SMAD2 SMOC2 SP3 SPATA6 SPHK1 SRSF1 STAG1 STAG2 STX12 STX6 STX7 STXBP3A SUN2 SUPT5 SYNPO TARS2 TBL1XR1 TINAGL1 TJP1 TK1 TLE3 TM7SF3
TMEM37 TMOD3 TNFAIP8 TNFRSF1A TNK2 TNNT2 TPM1 TPST2 TRAPPC12 TSPAN4 TSPAN9 TSPO TXNRD1 UBE2B UBQLN2 UGDH VAMP5 VAMP8 VDR WNT7B WSB2 XPO1 XTBD1 YAP1 ZFR
ZNF638
